Bendamustine_SW 1088
Homo sapiens, Harmonizome dataset Tahoe Therapeutics Tahoe 100M Perturbation Atlas

Bendamustine perturbation in SW 1088 cell line (Tahoe Therapeutics)

Set type: drug perturbation
Association: gene-drug perturbation associations by differential expression of gene following drug perturbation
Measurement: gene expression by RNA-seq

Increased expression (100):
- ERRFI1 (ERBB receptor feedback inhibitor 1)
- CXCL8 (C-X-C motif chemokine ligand 8)
- FTH1 (ferritin heavy chain 1)
- TRIO (trio Rho guanine nucleotide exchange factor)
- PARD3 (par-3 family cell polarity regulator)
- HSP90AB1 (heat shock protein 90 alpha family class B member 1)
- ROBO2 (roundabout guidance receptor 2)
- BTAF1 (B-TFIID TATA-box binding protein associated factor 1)
- HSPD1 (heat shock protein family D (Hsp60) member 1)
- ZNF395 (zinc finger protein 395)
- RSF1 (remodeling and spacing factor 1)
- DYNC1H1 (dynein cytoplasmic 1 heavy chain 1)
- PBX3 (PBX homeobox 3)
- RBPJ (recombination signal binding protein for immunoglobulin kappa J region)
- IL6 (interleukin 6)
- PPIG (peptidylprolyl isomerase G)
- HSP90AA1 (heat shock protein 90 alpha family class A member 1)
- APBB2 (amyloid beta precursor protein binding family B member 2)
- CARD16 (caspase recruitment domain family member 16)
- PABPC1 (poly(A) binding protein cytoplasmic 1)
- PRRC2C (proline rich coiled-coil 2C)
- RAB7A (RAB7A, member RAS oncogene family)
- ZNF638 (zinc finger protein 638)
- NCOR2 (nuclear receptor corepressor 2)
- DLG1 (discs large MAGUK scaffold protein 1)
- DSCAM (DS cell adhesion molecule)
- TPM3 (tropomyosin 3)
- SNX13 (sorting nexin 13)
- SMARCC1 (SWI/SNF related BAF chromatin remodeling complex subunit C1)
- RPS12 (ribosomal protein S12)
- EEF2 (eukaryotic translation elongation factor 2)
- FLNB (filamin B)
- UBA6 (ubiquitin like modifier activating enzyme 6)
- SRGAP1 (SLIT-ROBO Rho GTPase activating protein 1)
- RALA (RAS like proto-oncogene A)
- HNRNPDL (heterogeneous nuclear ribonucleoprotein D like)
- RPS17 (ribosomal protein S17)
- ATP1A4 (ATPase Na+/K+ transporting subunit alpha 4)
- ZMIZ1 (zinc finger MIZ-type containing 1)
- CCDC14 (coiled-coil domain containing 14)
- ATP1B1 (ATPase Na+/K+ transporting subunit beta 1)
- S100A6 (S100 calcium binding protein A6)
- EIF4G2 (eukaryotic translation initiation factor 4 gamma 2)
- VEGFA (vascular endothelial growth factor A)
- SRRM2 (serine/arginine repetitive matrix 2)
- METTL15 (methyltransferase 15, mitochondrial 12S rRNA N4-cytidine)
- FXR1 (FMR1 autosomal homolog 1)
- TBL1XR1 (TBL1X/Y related 1)
- CABIN1 (calcineurin binding protein 1)
- SEC23A (SEC23 homolog A, COPII component)
- PRELID2 (PRELI domain containing 2)
- TMBIM6 (transmembrane BAX inhibitor motif containing 6)
- AP1G1 (adaptor related protein complex 1 subunit gamma 1)
- MNAT1 (MNAT1 component of CDK activating kinase)
- JMJD1C (jumonji domain containing 1C)
- RNASE1 (ribonuclease A family member 1, pancreatic)
- ARID4B (AT-rich interaction domain 4B)
- CYP51A1 (cytochrome P450 family 51 subfamily A member 1)
- NRG1 (neuregulin 1)
- USP33 (ubiquitin specific peptidase 33)
- ZFAND3 (zinc finger AN1-type containing 3)
- DOCK5 (dedicator of cytokinesis 5)
- FOSL1 (FOS like 1, AP-1 transcription factor subunit)
- CTSA (cathepsin A)
- ARID2 (AT-rich interaction domain 2)
- LRRFIP2 (LRR binding FLII interacting protein 2)
- EIF3B (eukaryotic translation initiation factor 3 subunit B)
- MSANTD3 (Myb/SANT DNA binding domain containing 3)
- COPS8 (COP9 signalosome subunit 8)
- ATP11A (ATPase phospholipid transporting 11A)
- EEF1G (eukaryotic translation elongation factor 1 gamma)
- HNRNPU (heterogeneous nuclear ribonucleoprotein U)
- YAP1 (Yes1 associated transcriptional regulator)
- YWHAG (tyrosine 3-monooxygenase/tryptophan 5-monooxygenase activation protein gamma)
- AKAP12 (A-kinase anchoring protein 12)
- CCNL1 (cyclin L1)
- ABI2 (abl interactor 2)
- RAB18 (RAB18, member RAS oncogene family)
- EPS8 (EGFR pathway substrate 8, signaling adaptor)
- MCFD2 (multiple coagulation factor deficiency 2, ER cargo receptor complex subunit)
- USP14 (ubiquitin specific peptidase 14)
- GOLGA2 (golgin A2)
- DSPP (dentin sialophosphoprotein)
- CCNC (cyclin C)
- PDE4D (phosphodiesterase 4D)
- RBM25 (RNA binding motif protein 25)
- COPA (coat protein complex I subunit alpha)
- TLN1 (talin 1)
- KMT2C (lysine methyltransferase 2C)
- RPS6 (ribosomal protein S6)
- NAV2 (neuron navigator 2)
- RNF169 (ring finger protein 169)
- RPLP0 (ribosomal protein lateral stalk subunit P0)
- RIOK2 (RIO kinase 2)
- ITPR2 (inositol 1,4,5-trisphosphate receptor type 2)
- RALGAPB (Ral GTPase activating protein non-catalytic subunit beta)
- NR6A1 (nuclear receptor subfamily 6 group A member 1)
- SREK1 (splicing regulatory glutamic acid and lysine rich protein 1)
- RIOK3 (RIO kinase 3)
- PPP2R2A (protein phosphatase 2 regulatory subunit Balpha)

Decreased expression (100):
- GAPDH (glyceraldehyde-3-phosphate dehydrogenase)
- HSPA5 (heat shock protein family A (Hsp70) member 5)
- TGFBI (transforming growth factor beta induced)
- VIM (vimentin)
- SPARC (secreted protein acidic and cysteine rich)
- HLA-B (major histocompatibility complex, class I, B)
- HSP90B1 (heat shock protein 90 beta family member 1)
- FN1 (fibronectin 1)
- COL6A3 (collagen type VI alpha 3 chain)
- B2M (beta-2-microglobulin)
- TMSB10 (thymosin beta 10)
- COL1A2 (collagen type I alpha 2 chain)
- HLA-C (major histocompatibility complex, class I, C)
- COL1A1 (collagen type I alpha 1 chain)
- CALU (calumenin)
- COL6A2 (collagen type VI alpha 2 chain)
- LOXL2 (lysyl oxidase like 2)
- CAVIN1 (caveolae associated protein 1)
- MT2A (metallothionein 2A)
- SDC4 (syndecan 4)
- CD44 (CD44 molecule (IN blood group))
- PTMA (prothymosin alpha)
- HLA-A (major histocompatibility complex, class I, A)
- AHNAK (AHNAK nucleoprotein)
- TPT1 (tumor protein, translationally-controlled 1)
- PSD3 (pleckstrin and Sec7 domain containing 3)
- LIMS1 (LIM zinc finger domain containing 1)
- LGALS1 (galectin 1)
- CANX (calnexin)
- STC1 (stanniocalcin 1)
- NAMPT (nicotinamide phosphoribosyltransferase)
- LOX (lysyl oxidase)
- TMEM158 (transmembrane protein 158)
- RRBP1 (ribosome binding protein 1)
- OGA (O-GlcNAcase)
- P4HA2 (prolyl 4-hydroxylase subunit alpha 2)
- SEC24D (SEC24 homolog D, COPII component)
- ERC2 (ELKS/RAB6-interacting/CAST family member 2)
- SLC25A37 (solute carrier family 25 member 37)
- S100A10 (S100 calcium binding protein A10)
- LMAN1 (lectin, mannose binding 1)
- F3 (coagulation factor III, tissue factor)
- DPYD (dihydropyrimidine dehydrogenase)
- ENO1 (enolase 1)
- ITGA5 (integrin subunit alpha 5)
- SERPINE2 (serpin family E member 2)
- FAM20C (FAM20C golgi associated secretory pathway kinase)
- MYOF (myoferlin)
- IGFBP7 (insulin like growth factor binding protein 7)
- PRSS23 (serine protease 23)
- COL6A1 (collagen type VI alpha 1 chain)
- TM4SF1 (transmembrane 4 L six family member 1)
- TIMP3 (TIMP metallopeptidase inhibitor 3)
- SEPTIN7 (septin 7)
- FUS (FUS DNA/RNA binding protein)
- ELL2 (elongation factor for RNA polymerase II 2)
- EMP1 (epithelial membrane protein 1)
- LDHA (lactate dehydrogenase A)
- P4HA1 (prolyl 4-hydroxylase subunit alpha 1)
- SOD2 (superoxide dismutase 2)
- GLG1 (golgi glycoprotein 1)
- VDAC1 (voltage dependent anion channel 1)
- TENT5A (terminal nucleotidyltransferase 5A)
- COL5A1 (collagen type V alpha 1 chain)
- RPS23 (ribosomal protein S23)
- MAP1B (microtubule associated protein 1B)
- FKBP10 (FKBP prolyl isomerase 10)
- LOC112694756 (uncharaterized LOC112694756)
- RPL34 (ribosomal protein L34)
- SAR1A (secretion associated Ras related GTPase 1A)
- MORF4L2 (mortality factor 4 like 2)
- ZC3HAV1 (zinc finger CCCH-type containing, antiviral 1)
- GNAS (GNAS complex locus)
- RABGEF1 (RAB guanine nucleotide exchange factor 1)
- HDLBP (high density lipoprotein binding protein)
- ITGA3 (integrin subunit alpha 3)
- SCD (stearoyl-CoA desaturase)
- EIF1 (eukaryotic translation initiation factor 1)
- MACF1 (microtubule actin crosslinking factor 1)
- KDELR2 (KDEL endoplasmic reticulum protein retention receptor 2)
- DDX17 (DEAD-box helicase 17)
- MARCHF6 (membrane associated ring-CH-type finger 6)
- FTL (ferritin light chain)
- TMEM263 (transmembrane protein 263)
- RPL28 (ribosomal protein L28)
- DKK3 (dickkopf Wnt signaling pathway inhibitor 3)
- RTN4 (reticulon 4)
- BDP1 (BDP1 general transcription factor IIIB subunit)
- COL7A1 (collagen type VII alpha 1 chain)
- GFPT1 (glutamine--fructose-6-phosphate transaminase 1)
- AUTS2 (activator of transcription and developmental regulator AUTS2)
- MBD5 (methyl-CpG binding domain protein 5)
- THY1 (Thy-1 cell surface antigen)
- STK17A (serine/threonine kinase 17a)
- EXT1 (exostosin glycosyltransferase 1)
- CDH13 (cadherin 13)
- CDH11 (cadherin 11)
- RAB10 (RAB10, member RAS oncogene family)
- EGFR (epidermal growth factor receptor)
- RHOA (ras homolog family member A)
